# Bx795 Tbk1 Pegfp-N1 Plasmid GSE144913 1

Organism: Mus musculus
Source: Enrichr library RNAseq Automatic GEO Signatures Mouse
Set type: genes differentially expressed between conditions of a GEO RNA-seq study

Up-regulated or higher (250):
Kifc1, Insig1, Pttg1, Gpsm2, Nos2, Pnrc1, Trp53inp2, Zc3h6, Trps1, Rhoq, Gprc5b, Hsd17b7, Tenm4, Angptl4, Gla, Fanci, Lif, Cdc25c, Fdft1, Ddr1, Pif1, Cc2d2a, Irf2bp2, Rrm2b, Wdpcp,
Rab32, Nek2, Mov10, Jund, Fgf7, Tob1, Tlr2, Cldn34c1, Iqgap3, Per1, Prr11, Cdc42ep4, Stxbp1, Fosl2, Scd1, Ccng1, Spag5, Gtse1, Dusp1, Knstrn, Pbx1, Ncoa1, Psmb8, Tnip1, Sun2,
Serpinb8, Ncapd2, Nfkbie, Lims2, Idi1, Zhx2, Il10rb, Cep70, Dhcr7, Ccdc136, Xdh, H1f0, Kif22, Ppp4r1l-ps, Srebf2, Zmiz1, Tef, Myo6, Nfatc1, Gadd45b, Ltc4s, Hmcn2, Add1, Neurl3, Kifc5b,
Prune1, Hmmr, Ppip5k1, Rhbdl3, Efcab11, Arhgap11a, Ccnb1, Sash1, Mknk2, Cebpb, Pcyt2, Ccdc18, Fam133b, Tnxb, Sspn, Cpt1a, Slpi, Cd74, Mki67, Bub1, Hivep2, Cenpa, Ccl2, Nfkb2, Scd2,
Junb, Cntrl, Tapbpl, Apol6, Ermard, Cep55, Usp2, Pmvk, Mvk, Irak2, Ccnb2, Uevld, Btbd2, Plin2, Plk1, Acat2, Slc43a2, C1s1, Trarg1, Ndc80, Tpx2, Irf1, Dennd5a, Ckap2l, Mvd,
Ccl7, Aspm, H2-K1, Racgap1, Adamts7, Hmgcs1, Skil, Id3, Gbp2, Cmtm4, Sik1, Pltp, Kif23, Glipr1, H2-Q4, Tubb2a, Hcfc1r1, Tapbp, Psd, Pde6d, Rbm47, Htra3, Zbtb8b, Ifnar2, Sh3pxd2a,
Kif2c, Trp53inp1, Nr4a1, Ckap2, Col6a1, Lhfpl2, Bub1b, Nr4a3, Hr, Gas2l3, Ctc1, Zmat3, Psme2, Phka2, Stard8, Syt13, Sqle, Tnfaip3, Fas, Cxcl2, Melk, Atoh8, Clk1, Atp8b3, Pimreg,
Relb, Cdca3, Atp2a3, Cyp51, Ets2, P2rx7, Tsc22d1, Ccl9, RP24-560O24.2, Wnt10b, Nfkbia, Rad21, Mgat4b, Ccng2, Tap2, Slc44a3, Col6a2, Kif20a, Fdps, Traf1, Mastl, Reep4, Ptp4a3, Kdm6b, Vdr,
Optn, Plin4, C3, Cldn34c3, Nusap1, Dusp16, Troap, Cep89, 2700099C18Rik, Msmo1, Uhrf2, Hnrnph1, Nfib, Cenpe, Cdca8, Mrgprf, Espl1, Rfx5, Pak4, Pim1, Hacl1, Pomt1, Gbp2b, Mvp, Parpbp,
Birc5, Nfe2l1, Unc5a, Cdkn1a, Pde3b, Acads, Dlgap5, Psrc1, Arhgef19, Lss, Idh1, Ky, Cdc20, Tyk2, Tlcd3b, Ltbp2, Cit, Bcl2l11, Hp1bp3, Mmab, Akap13, Txnip, Sorcs2, Ttc14, A4galt

Down-regulated or lower (250):
1700012B09Rik, Abca1, Abhd2, Abl2, Acsl1, Adgre5, Adm, Adsl, Aebp1, AI413582, AI607873, Aldh1l2, Angptl2, Ankrd1, Ankrd50, Apbb1ip, Apln, Aqp1, Arhgap22, Arl8a, Dok1, Atf6, Atp10a, Bace1, Bbs12,
Bcl2l1, Calcrl, Calu, Cav2, Cbr3, Ccnd1, Ccne1, Cdc6, Cdk2, Cemip2, Cers5, Cfap43, Chaf1a, Chaf1b, Chka, Chst15, Cldn12, Clptm1l, Clspn, Col8a1, Creb5, Creld2, Cspg4, Ctxnd1, Cyth3,
Dab2, Dhfr, Dnajb11, Dnajc3, Dnmt1, Dusp4, Dusp5, Dusp6, Dusp7, E2f7, E2f8, Egln3, Ehd4, Epha2, Eps8, Ercc1, Errfi1, Etv1, Etv4, Etv5, Evi5, Exosc9, Fam111a, Fbxl14, Fen1,
Fhl3, Fkbp11, Flnc, Foxc2, Frmd6, Fubp1, Fxyd5, Gart, Gcnt2, Ggta1, Glul, Gm10171, Gm14288, Gm8113, Gpr35, Gtpbp1, Havcr2, Hbegf, Heatr5a, Herpud1, HIST1H2AP, Hmga1, Hmga1b, Hmga2, Hsp90b1,
Hspa5, Hyou1, Id1, Ier3, Iffo2, Ifi203, Iigp1c, Il17ra, Il1rap, Il4ra, Inka1, Itga6, Itga7, Itgav, Itpripl1, Kcnk2, Kcnn4, Kifc3, Lamb1, Layn, Ldlrap1, Lman2, Loxl3, Lpin3, Lrrfip1,
Ltbp1, Mafk, Manf, Map1a, Map1b, Masp1, Mast4, Mcf2l, Mcm2, Mcm3, Mcm6, Mertk, Met, Midn, Mindy3, Mlkl, Msh6, Mtmr4, Myo1c, Ngf, Npm1, Nsun2, Oaf, Osbpl5, Osmr,
Otub1, Otud4, P2ry2, Pcna, Pcna-ps2, Pdia4, Peak1, Pgs1, Phc2, Pak1, Plagl2, Plaur, Plk3, Plod3, Plxna1, Ppef1, Ppp1r18, Ppp1r9b, Prokr1, Ptbp1, Ptgir, Ptpn1, Pus3, Pycr2, Rab10,
Raph1, Rbm15b, Rbpj, Rin1, Rtn4, S1pr3, Sbno2, Scg5, Sdf2l1, Sec23b, Sec63, Sel1l, Selenos, Sema5a, Serpinb9g, Sf3b3, Sh2b3, Sh3bp2, Shmt1, Sipa1l3, Slc12a2, Slc25a37, Slc35c1, Slc35e4, Slc39a14,
Slc39a6, Slc6a6, Slf2, Smarcc1, Snu13, Snx24, Socs3, Socs5, Spcs3, Spred2, Spry4, Sptlc1, Ssr3, St3gal4, Stat3, Steap1, Suox, Tardbp, Timm8a1, Timp1, Tinagl1, Tln1, Tm4sf1, Tmem120a, Tmem171,
Tmem37, Tmem39b, Tnfrsf12a, Tnfrsf1a, Tnfrsf23, Tnfrsf26, Tns3, Topbp1, Tram1, Trib2, Trib3, Trim16, Tspan4, Tspan9, Ung, Upp1, Utp4, Wdr46, Ybx3, Zfp207, Zfp367, Zfp36l2, Zfp428, Zmpste24, Zwint

Study: GSE144913
